Set: Monocyte Macrophage Responses Zika GSE118305 4
Species: Homo sapiens
Database: Enrichr library RNAseq Automatic GEO Signatures Human
Study: GSE118305
Set type: genes differentially expressed between conditions of a GEO RNA-seq study

Up-regulated or higher (250):
ABTB2, AC067945.3, AC097711.1, ADAR, AIM2, AKT1S1, AMOTL2, ANKFY1, ANO7L1, APOBEC3F, APOBEC3G, APOL1, APOL3, APOL6, ARHGAP27, ARID5A, ATP10A, ATP13A1, ATXN7L1, AXL, BATF2, BAZ1A, BLVRA, BLZF1, BRCA2,
BRIP1, BST2, BTN3A3, C17orf67, C3orf38, CALHM6, CARINH, CBR1, CCDC200, CCL5, CCL8, CCR7, CD80, CENPN, CFB, CGAS, CMPK2, CMTR1, CNP, CSF2RB, CSRNP1, CXCL10, CXCL11, DDX60, DDX60L,
DHX58, DNAJA1, DSP, DTX3L, DUSP5, DYNLT1, EDARADD, EHBP1, EIF2AK2, ENDOD1, ENTPD5, EPSTI1, ETV7, EXOSC9, FBXO6, FDPSP3, FFAR2, FGD2, FRMD3, FUT4, GBP1, GBP1P1, GBP2, GBP4, GBP7,
GCH1, GCNT4, GMPR, GRIN3A, GTPBP1, HELZ2, HERC5, HERC6, HESX1, HSH2D, IDO1, IDO2, IFI27, IFI35, IFI44, IFI44L, IFI6, IFIH1, IFIT1, IFIT2, IFIT3, IFITM1, IFITM3, IGFBP4, IGHEP2,
IL15RA, IL27, IL4I1, IL6, IL7, IMPDH1P10, IRF7, IRF9, ISG15, ISG20, JAK2, KAT2B, KIAA1958, LAG3, LAP3, LGALS3BP, LY6E, MASTL, MN1, MOV10, MTCO3P11, MTND1P11, MTND4P14, MVB12B, MX1,
MX2, NCF1, NCF1B, NDUFA9, NECTIN2, NEURL3, NEXN, NFIX, NLRC5, NMI, NT5C3A, NUB1, NUDCD1, NUP205, OAS1, OAS2, OAS3, OASL, OTOF, OTUD4P1, PARP10, PARP11, PARP14, PARP9, PAX5,
PDGFRL, PHACTR4, PHF11, PLAGL1, PLEKHA4, PML, PNPT1, POGLUT1, POGLUT3, POLA2, PPM1K, PPP1R16B, PPP2R2A, PRDX3P1, PRICKLE1, PRRT2, PSMA2, PSMA4, PSMB9, PSME2, PTCHD4, RABGAP1L, RAD9A, RAPGEF2, RBCK1,
RBM43, RELA, RHPN1, RIGI, RNF19B, RNF213, RP11-1094M14.8, RP11-477J21.2, RSAD2, RTCB, RTP4, RUBCN, RUMY1, SAMD9, SAMD9L, SCLT1, SEMA4D, SEPTIN4, SFI1, SHFL, SIGLEC1, SLC25A28, SLC38A5, SMCHD1, SMTNL1,
SP110, SP140, SP140L, SPATA13, SPATS2L, SPHK1, SRGAP2, SSB, SSTR2, ST3GAL5, STAC3, STAT1, STAT2, STIMATE, TAP1, TAP2, TASL, TBC1D17, TCF3P1, TDRD7, TENT4A, TENT5A, TMEM171, TMEM229B, TMEM268,
TNF, TNFAIP6, TNFSF10, TNFSF18, TNK2, TOMM20P2, TOR1B, TRADD, TRAFD1, TRANK1, TREX1, TRIM26, TRIM34, TRIM5, UBA7, UBE2L6, USP18, VAMP5, XAF1, XRN1, XXBAC-BPG246D15.9, ZBP1, ZC3H12A, ZDHHC4P1, ZNFX1

Down-regulated or lower (250):
PFKFB2, PRXL2A, CHMP2B, TOP2B, SUGT1, COMMD6, ZFHX3, IRAK3, SNX18, ARRB2, PINK1, ZNF589, LIX1L, AGPS, MMD, ASB1, TGFBR1, PANK3, ZYG11B, PLXDC2, LGR4, FAM220A, RASSF2, SPATA12, APH1B,
MAP3K3, ANO10, IMPDH2, SOCS7, PLA2G15, AKAP1, PXK, UBE4B, RRAGD, RBL2, TCEAL9, AC013461.1, LNPK, FCGR2A, SPIRE1, SSH2, ARPP19, AGO1, ENOPH1, AMFR, ASL, LTA4H, SRPK2, CSRP1, TSC1,
PREPL, ALDH3A2, RAB32, HACD2, ARMC1, MAP3K2, SSBP3, CTDSP1, GLCE, SLC2A3, AGTPBP1, ABHD2, ZBTB4, ASB13, SKI, PRKAR1A, MOSPD1, CALU, MIDEAS, TMOD2, SNX29, TTC3, PRKCI, TLR5, IFNGR1,
KLHL24, ATP2A3, DEF8, CSNK1E, ABCA3, RTN3, HACD3, DOCK2, GLTP, PPM1A, PCYOX1, HOOK3, RDH10, HNRNPH2, MARCHF8, GRK6, PPP1CB, TCAIM, BCR, GNAQ, ADAM9, CLIP2, SLC9D1, CD9, PPIP5K1,
PLAU, TMC8, MARCHF2, NARS1, SERINC5, GLIPR1, FAF1, TIPE1, GAN, MERTK, MAP3K1, FAM107B, SLC4A7, SH3TC1, TBXAS1, EMB, PPP1CC, RPL5, FCHO2, DBI, PJA2, CYBRD1, PIP4K2B, TCEAL4, ABHD6,
GLOD4, TMEM184B, EIF2S3, ZHX3, TM6SF1, ZNF652, VTI1B, PCMTD2, TBL1XR1, SEC62, HINT1, TLE3, PYGL, MPC2, UBE2H, CCNG2, IRAG2, PPP3CA, SERAC1, MEGF9, MTDH, KCTD12, PRKACB, IL1R1, SACS,
CXCR4, PABPC4, EIF3L, KCTD20, HSD17B4, ARL5A, JAML, STARD13, NPM1, SWAP70, FBXL20, CALM2, CERK, ANKRD50, SLC16A6, CNIH1, RB1CC1, TANC2, PLCB2, CERS4, NOXA1, FADS1, MBNL2, RAB4A, H2AZ2,
FOXO1, RBPJ, STXBP5, CELF2, RP11-382A20.3, STXBP1, ST13, SLC12A6, MAN1A2, BMF, RALBP1, SLC26A2, RAB11FIP1, SPIN1, CRTC3, ENOSF1, NACA, BTF3L4, PTP4A2, TMEM273, RALGDS, ZNF252P, INSR, EIF4B, BRI3BP,
RAP2B, CCNY, PMP22, MINDY2, HS2ST1, RAB3D, BAG4, SBNO1, SYK, PTPN4, RNMT, EPAS1, RPL7, CREBL2, CLMN, UBXN7, KIAA1143, GNPDA1, H4C5, FAM168B, SMARCAD1, LRRC58, KIF21B, UROD, IRS2,
APBA1, CEP85L, SLC11A1, NDUFB9, CCDC9B, ALOX5, STAM, HIBADH, HGSNAT, ERGIC1, RPA1, SRPK1, TPST2, NINJ2, DEGS1, ATRN, ACVR2B, ZNF609, H2AZ1, PRKAR2A, SCARB1, IGF1R, RALA, GLO1, ATP1B3
